Gene list: CRCGN015_HEPG2_48H:D12
Species: Homo sapiens
Database: Harmonizome dataset Carcinogenome Chemical Perturbation Carcinogenicity Signatures
Description: metronidazole 11.5 um perturbation at 48 h in HEPG2 (Carcinogenome)
Set type: small molecule perturbation
Association: gene-small molecule perturbation associations by differential expression of gene following small molecule perturbation
Measurement: gene expression by L1000 assay

Increased expression (1):
- DNMT3A (DNA methyltransferase 3 alpha)

Decreased expression (4):
TM9SF3, TRAPPC3, MT1X, SLC35F2
